Systemic lupus erythematosus (SLE) C0024141 human GSE12374 sample 123
Homo sapiens, Enrichr library Disease Perturbations from GEO

Study: GSE12374
Set type: genes differentially expressed in disease samples or models against controls
Resource: http://www.ncbi.nlm.nih.gov/geo/

Up-regulated or higher (344):
LOC645958, SAXO6, IGHA2, GBP3, SCAND1, SENP1, MBTPS1, SLC22A1, SIT1, RWDD2A, DYRK3, CSRP3, PRC1, GPR27, BTBD8, CLPS, CCN6, ZNF384, NCOR1P1, ERO1B, CSH1, SLC17A6, KIF24, TBX18, OSGIN2,
MSTO1, CHRNA3, TRAK1, IFIT1, PCDHA1, TMTC1, BBC3, WDR46, C1QTNF3, OARD1, GPHRB, ZNF354C, DUSP16, CNN3, PDIA2, CDC23, SLC7A6OS, MAP1A, EXOSC6, PRSS12, XYLB, MICU1, CYP7B1, TRAPPC13, VNN3P,
EED, PRPF39, FXR1, UST, GORAB, KLHL26, SLC30A1, IFNK, COPZ1, FABP4, DDX1, OR7E18P, SACK1E, POU6F1, MYCN, IL15, LOC728124, ADAMDEC1, TMF1, TMEM69, FMO1, DDX17, HESX1, PARP14, TMEM87B,
LRP2BP, CST2, KIF20B, UBASH3B, MBTPS2, HBP1, NME5, IDH3A, GRM3, PON3, CYSLTR1, HEMGN, AREG, BAG2, PHF7, ZFR2, MSH4, HGF, KLHL9, TRBV5-3, ISG15, ARIH1, KBTBD11, IL18R1, ODR4,
OR5E1P, NMD3, MAP7, DENND2B, IL1RAP, MCM7, GPM6B, CCNC, MANSC1, ZNF750, SMG1, RANBP6, CHRNA1, SLK, DOCK3, EPHA4, PLK4, HJURP, ITGB3BP, STK33, NECTIN3, PER2, EIF4E, SLC44A3, SLITRK6,
RRM2B, PRP4K, TSPAN12, CYP39A1, KIAA0319, ITGA10, TULP3, IFT88, STK17B, PDGFRL, VANGL1, VENTX, UVSSA, KLF12, AKAP10, RBM27, TAF6L, TXNDC16, KCNA1, NRP1, POGZ, ZNF566, ELMO1, IFIT3, ZBTB6,
MMP16, TTC19, UGT2A3, DOCK11, DEFA3, DIAPH3, GRIP1, SP3, CMAHP, TBC1D7, ZMYM4, TRIM36, FHL3, SPHAR, FBXO21, FAM76A, SANBR, RBBP8, TNFSF13B, ALOX15B, ANKRD13C, TPK1, KLHL41, CD163, YWHAE,
GATA4, ADAMTS9, NUDT3, POF1B, NR1D2, GRIK3, CSNK1G1, XAF1, PLEKHG4B, BLOC1S6, SCN7A, POLE3, CFAP300, SULT2A1, SMC1B, USP35, C1S, SNX25, RUFY2, FLJ11996, EFCAB11, VANGL2, SERPING1, ZBTB18, PPIC,
CRYBA1, YEATS4, SCGB1A1, CEP76, CALHM5, CRCP, EQTN, ARMC6, LIMA1, GALNT7, KRCC1, ABHD17C, SLF1, RAD1, SMAD1, LYSMD3, FGF1, COXFA4, ATP10D, RGS7, ASXL3, GABRA2, HMCN1, IL4, SNX4,
TAF4, CPS1, ATG10, MOV10L1, NPY1R, STYK1, NUTM1, FAM110D, CRLF3, CYP1B1, DDI2, PITHD1, TSPAN8, GDAP1, TIE1, ZNF132, RUSF1, CAPN5, NDUFB7, SLC37A3, SNTG2, ZNF675, IL33R, MBTD1, GAS8-AS1,
FAF2, KLHL7, PDLIM7, STX6, OAS2, CIDEB, FUCA2, GGT7, GPR75, POPDC1, RRM2P3, TVP23C, DZIP3, MND1, RASIP1, CCRL2, GAB1, NEB, NAV3, GULP1, TTR, SGTB, SPATA31A3, CIMIP1, DMRT3,
SLC16A7, MMP8, RAB39A, ALPI, ARL4A, SNORA60, NOL3, IFI27L2, OR10C1, PAX9, CRYGB, ARHGEF38, SNTB1, MAP4K5, AP2M1, FNBP1, SLC35D1, IFI44L, DNAJB14, PLEKHA8, ODC1, JUN, RNF215, DUOX2, ATF1,
SKP2, LINC01620, DNAJA3, CFHR5, MALT1, PCDHB4, HELLS, TFRC, MRPL20, GALNT12, FABP1, NUDT9, PPM1E, FPGT, ZNF157, IPO7, ELOVL4, HERC5, IDH1, EDDM3A, SMIM26, POSTN, DDHD1, PDE5A, ATAD5,
EVI5, LY96, PDGFRA, TOM1L1, RUFY3, NEUROG3, SLC3A1, RBL1, STIM2, PINX1, MAGEH1, CHL1, SEMA6A, LOC1720, ANKRD11, RNF2, OASL, EMC2, RNF8

Down-regulated or lower (256):
GCLC, CEACAM7, ROR2, TRIOBP, OLR1, CSRP2, BMPR1B, XPO7, BCS1L, CHGA, TRAF3IP2, ZIC2, PROS1, GCG, TRIM5, TRMT10A, TASOR2, SMARCAD1, EMC1, CFHR2, KLHL25, ZCWPW1, CXCL14, NDFIP2, OXCT2,
BYSL, IBTK, DKK1, PSPH, LGI1, TRAPPC2L, SPIN1, HNRNPA0, PNPT1, FLJ21272, MAST4, TRGV5, LIPF, CASR, CRISP3, PTTG1IP, CCNB2, DIP2B, UNC13D, FAM153A, LARP4, PLCD3, PKP2, IQGAP1, SCARB1,
TRDC, DZIP1, UBE2G2, CDK8, GABBR1, NOX1, TSLP, CYP2C8, CGN, IL2RA, ROCK2, P2RY1, MAEL, EIF4E2P1, ACADSB, FKRP, MFSD2A, XRCC2, GPRASP3, PLS3, RBFOX2, ACP1, TPD52L1, EPHA7, CYP21A2,
EPB41L4A, DXS542, KIAA0232, GNB4, PRDM5, CASP4, TTTY8, MTBP, HACD3, TRIM45, RAPGEF5, ZSWIM1, NOCT, BBS7, PAK5, RIT2, HTR1B, KCNJ6, LPAR3, ZNF507, TBC1D22B, STRN, DCAF1, RASSF2, RP11-592B15.4,
ATP6V1C2, RPL7AP14, INVS, ZNF214, SLC30A9, MANEA, EIF2B4, ZNF287, INPPL1, IGHV1-69, OR2J2, CDH13, SYT9, MACROD2, LSM14B, NUP43, CUL4A, NUP160, UBFD1, RNF150, PPP1R12A, NOP14, PTP4A1, TMEM245, MAP7D2,
MLIP, ANKRD7, CCDC167, TAF2, FRS2, ZNF608, NEUROD1, CMKLR2, ZNF674, MCC, CRYBG1, MUSK, ZFYVE28, EIF4G1, HIC2, IGHV3-30, VPS13B, CD79A, HERC2P3, STOX2, YWHAQP2, SPINT3, SMNDC1, ZMYM1, RANBP1,
DIO1, RAB5A, NRXN1, SBSPON, PRSS54, ANGPT1, TPBG, ITSN2, GALNT15, GNG2, CHCHD6, TET2, EXOC4, MRRF, KLHL28, IFNG, ZBTB1, ZNF658, RECQL, DOCK1, ANGPTL2, COMMD10, NOLC1, H1-10, REN,
CAV1, RNF170, CEPT1, AS3MT, SPC25, LRRC8B, CDH6, FGF9, ZNF317, GCNT3, OR1G1, TMPRSS11E, CCDC102A, DLGAP2, CNTN3, MINPP1, EPHB1, TBP, YJU2, CHD5, RSPH3, CEP55, ARHGAP18, HDGFL3, SDAD1,
SONP1, CWH43, GKN1, KCTD2, ZNF311, PPP2R1B, VPS13C, NKD2, PBOV1, SEL1L2, POLR3G, GOLGA1, USP45, FBXO2, LAMP3, NANOG, SH3BGRL2, TBCK, SLC30A10, TSLIG3A, CCDC27, RADX, DGKB, TRPC3, PIGA,
REL, SECISBP2L, CMYA5, NRGN, CSH2, CDH12, EEF1AKMT3, CUL2, ABCB11, MARCHF1, TXNRD1, ZFP14, RFK, STXBP6, TMEM163, DKFZP586K1520, LRRIQ1, KIF21B, HOMER1, SUSD6, OSBPL11, KLF10, IRF4, HAVCR2, ARL8B,
ZNF600, PLG, KHDC4, KTI12, DNAL1, RFC3
